Gene list: A549 A-366 10NM 24H
Species: Homo sapiens
Database: Enrichr library Sciplex Drug Perturbation Signatures 2025
Set type: genes differentially expressed after treatment with a drug or compound
Resource: https://jaspar.elixir.no/

Up-regulated or higher (499):
AAK1, AATF, ABLIM1, ABTB3, ACACA, ACOT9, ACSL3, ACTN1, ACTN4, ADAM17, ADPGK, AGO3, AKAP10, AKR1B10, AKR1C1, AKR1C2, ALDH1A1, ALDH3A1, ALDH7A1, ANKS1B, ANP32A, ANXA1, ANXA4, AP2B1, ARAP3,
ARHGAP18, ARHGDIA, ARID4A, ARMH3, ASTN2, ATAD2, ATG14, ATP5F1E, ATXN2, ATXN3, AVPI1, AXIN1, BAG3, BANP, BARD1, BASP1, BAZ1A, BAZ1B, BLVRB, BRCA1, BRIP1, BRMS1L, BSG, C2CD5, C5,
C5AR1, CA12, CADM1, CANX, CAPZA1, CASK, CAV1, CCDC88A, CCDC93, CCND3, CD2AP, CD44, CDC50A, CDH2, CDK6, CDKAL1, CEACAM6, CEMIP, CENPI, CENPP, CEP126, CEP89, CFAP44, CHCHD3, CHEK1,
CHML, CISD1, CLDN2, CLN6, CLPTM1, CLPTM1L, CMIP, CNTNAP3, COG4, COLGALT1, COX5B, COX6A1, COX6B1, COX8A, CPPED1, CPSF7, CRTAP, CRY1, CSGALNACT1, CST3, CTNNA1, CTNNAL1, CTNNBL1, CTSD, CYP4F3,
CYRIB, DAG1, DCAKD, DCBLD2, DCTN1, DDX27, DDX5, DENND5B, DGKG, DHDDS, DIAPH3, DMXL2, DNA2, DNAJC10, DNAJC12, DNAJC22, DNAJC9, DNMT1, DOCK10, DSTN, DTL, DTX2, DUSP4, EEF1D, EIF2AK1,
EIF3I, EIF4G1, EIF5AL1, ELMO1, ELOVL6, ELP4, EMP3, ENSA, EPS15, ERI3, EVA1C, EXT1, F5, FAF1, FAF2, FAM13B, FAM177A1, FAM193A, FANCI, FAU, FGA, FLII, FLNA, FLNB, FNBP1,
FTL, FUCA2, G3BP2, GALNT1, GALNT15, GAPDH, GATAD2B, GCN1, GFPT1, GINS1, GLG1, GNAS, GPATCH1, GPC6, GPR135, GPS2, GPX2, GRINA, GSK3B, GSTP1, GTF2H3, GTF3C1, HACD2, HARS1, HAT1,
HDAC1, HDAC7, HEATR1, HECW1, HERC2, HILPDA, HINT1, HIPK2, HLCS, HMGB1, HNRNPH1, HNRNPUL1, HOOK3, HRNR, HS2ST1, HSPH1, ICMT, IGF2BP1, IGF2R, IGFBP4, IGSF11, IKBIP, IL10RB, IL6ST, INHBB,
INPP4B, IP6K1, IQCB1, IRAK1, ISG20L2, ITGA2, ITGA3, ITGB5, ITPRIPL2, JAG1, KARS1, KCMF1, KIF4A, KPNA1, KPNA4, KPNB1, KRT18, KRT19, KRT8, KRT81, KTN1, LAMB1, LARP1, LATS2, LDHA,
LGR4, LIMK2, LIMS1, LIN54, LMAN2, LMAN2L, LMBR1, LMNA, LONP2, LYPLA1, MACROH2A1, MAFG, MAGED1, MAML2, MAP1B, MAP2K1, MAP3K2, MAP4, MAP7, MAST4, MBTD1, MCM4, MED13L, MGAT5, MIS18BP1,
MKKS, MLEC, MOSMO, MPG, MRPL24, MRPL37, MTHFD1, MTRFR, MUSK, MYO1E, NAA38, NACA, NAMPT, NAP1L4, NAT8, NCAPH, NDUFA10, NDUFAF6, NDUFS4, NEB, NEDD8, NF1, NFATC3, NFIB, NPEPPS,
NPTN, NQO1, NR6A1, NRCAM, NSMCE2, NUCB2, NUP107, NUP214, OS9, OTUD5, P4HB, PA2G4, PABPC1, PACS1, PAFAH1B2, PALB2, PANK2, PARVA, PBX1, PCLAF, PDGFD, PDLIM5, PEBP1, PFDN5, PHB2,
PHC3, PKM, PKP4, PLCB4, PLCE1, PLEC, PLEKHA7, PLIN3, PMVK, PNPT1, POGZ, POLA1, POLK, POLR1A, POLR2L, POTEF, PPM1G, PPP1R12A, PPP2R2C, PPP3CA, PRC1, PRDX4, PRDX5, PRKCA, PRKD2,
PRKD3, PRKDC, PRKX, PRPF40A, PRR12, PRRC2C, PRTG, PSMA2, PSPC1, PTDSS1, PTDSS2, PTMS, PTP4A2, PTPN11, PTPRA, PTPRF, RAB3GAP2, RAB6A, RABGAP1L, RBFOX2, RDX, REXO4, RHOG, RNASE3, RNASEH1,
RNF130, RNF213, RNF215, RNPEP, RPL10A, RPL18, RPL26, RPL29, RPL3, RPL31, RPL36A, RPL37, RPL37A, RPL38, RPL4, RPLP1, RPS12, RPS17, RPS2, RPS24, RPS29, RPS9, RPSA, RTTN, S100A10,
S100A6, SCAF11, SCLT1, SCMH1, SEC31A, SEC62, SEMA4B, SEPTIN9, SETBP1, SFTPA2, SH3D19, SIL1, SLC12A2, SLC35E1, SLC39A14, SLC7A11, SLC7A5, SLCO3A1, SMG5, SMNDC1, SMOX, SNRPD3, SNX29, SNX3, SOCS5,
SPC24, SPDEF, SPOP, SPTAN1, SPTLC2, SREBF2, SRSF11, SSBP2, SSR2, SSRP1, STAT3, STX8, SUCO, SUFU, SUPT20H, SYNGR2, SYT1, TALDO1, TAOK1, TAPBP, TARS1, TASP1, TBCA, TBXAS1, TDRD3,
TFAP2A, TFCP2, TFRC, TGFB1, TGOLN2, THRAP3, TK1, TLE4, TM2D1, TM4SF20, TMCC1, TMCO1, TMEM135, TMEM184A, TMSB10, TMSB4X, TNFRSF1A, TNFSF15, TOM1L2, TRAM1, TRAPPC12, TRAPPC9, TTC19, TTLL10, TUBA1B,
TUBGCP2, TUT7, UBA2, UBASH3B, UBB, UBE2D2, UBE2H, UBE4A, UBL4A, UBTD1, UBXN4, UNC45A, UNK, USO1, USP32, USP33, USP34, USP54, USP8, UTRN, UVRAG, UXS1, VCL, VPS28, VPS72,
WAC, WBP1L, WDR33, WDR41, WDR82, WIPF2, WNK1, WWOX, XIAP, YES1, YIF1B, YLPM1, YTHDF3, YWHAB, ZBTB38, ZC3HAV1, ZFHX3, ZFP36L1, ZFR, ZKSCAN1, ZMYND8, ZNF106, ZNF496, ZNF565

Down-regulated or lower (500):
MYOF, CYP2S1, TMEM120B, MCU, GOT2, SPATS2, R3HDM1, PMEPA1, BMPR2, CAVIN1, MTUS1, TRPM7, ABCC1, CUX1, FOSL1, FNDC3A, MELTF, NFAT5, MPZL1, DPYD, TLE1, TMEM117, KIF21A, KANK1, APPBP2,
ZNF618, ADGRG6, SLC25A43, RRP12, GRB2, ALDH2, NR5A2, ZNF331, NINL, MPP3, PRPF8, CERS6, ENO1, PAN3, NAP1L1, MDM2, NEDD4, TBCK, MON2, AKAP12, ZNF33A, PLEKHH2, QSER1, EEF2, PAIP2,
TCF12, SIDT1, ATP8B1, RC3H1, TRA2A, PHIP, CNKSR3, USPL1, EPB41L4A, STX5, BMP6, PRKCE, CTBP2, PPIB, MTA3, RPRD2, CCND1, EIF2AK2, PPARG, PRKAA1, RBM20, FTO, MGST1, ATG13, ANAPC1,
GNB5, LMTK2, SLC4A2, TNS3, PHKA2, RNF145, SBNO1, CAMK2D, PSEN1, FAM222B, ABHD3, GNB1, LDHB, NCOR2, YWHAG, VPS8, DHX9, FRMD5, NHSL1, PPP1R12B, DENND6A, ASH1L, EPB41, PRDX1, SHANK2,
ERC2, GALM, CCNYL1, VASP, KIF1B, EIF2S3, RPS3, TUBB, KIAA0232, TCF25, CRIM1, PDE7A, SFXN5, KHDC4, PCDH9, EIF1AX, ZSWIM6, RORA, LRRK2, HERC1, AFF1, RAD21, SETD5, MTHFD1L, BCAS3,
KIAA0319L, BLTP2, ETV6, TSEN2, CLEC16A, CNTNAP3B, LRP1B, PKN2, FANCC, EFNA5, ATXN1, PTPN12, ARID4B, CYTH3, CSTPP1, SLC3A2, SH2D4A, CAPNS1, FAM20B, FCHSD2, SLC35B4, BMPR1B, KDELR1, MYO9A, FEZ2,
B3GALNT2, TSPAN4, SPTBN1, RBM47, CAND1, CYP24A1, OGFOD3, GPR39, CDK13, LLGL2, TPM2, PALLD, KIF14, MKLN1, PLCB1, SMURF1, CREBBP, CENPF, LAMA5, ATRX, TOP6BL, CP, JMJD1C, TBL1X, CELF1,
PDE3A, KLHDC10, NHS, GRAMD1A, DLGAP4, LSG1, EREG, AKAP13, EPAS1, MRRF, CYBA, YWHAZ, TRERF1, LPGAT1, IDE, LTBP1, MAML3, CDC42BPB, CHD1L, UBE2E2, MYCBP2, AGFG1, CADM2, TC2N, THSD4,
DSCAM, ITGB4, KIAA1671, MYO6, DNAAF9, STXBP5, INTS8, TRIM37, VKORC1, SRGAP1, B4GALT1, ZP3, TBC1D5, DNAJC11, KRT7, TTC7A, RIOK3, MRTFB, GNAL, RBFOX3, RHOBTB1, ZMYM5, MAP3K20, ACLY, MFF,
VPS35L, DAPK1, TUBA1C, GRN, FAM161A, HSPA5, SUMF1, RPS11, PPP6R2, TSG101, CNNM2, ZNFX1, CLASP2, REEP3, RILPL1, NRIP1, NVL, VCAN, BRWD1, MYADM, IMMP2L, CLINT1, ABCC2, NUCB1, CUTC,
MBTPS1, XRCC5, AGAP1, ZNRF3, MEGF9, RPS5, HDGFL3, PDE8A, MRTFA, ANTXR1, ZBTB20, FANCL, NR3C1, FGD6, ZSWIM7, UBE2K, TAX1BP1, SIK2, PLCH1, METTL16, ABCC4, CLASP1, FGFR1, TMED3, TJP1,
MAP3K4, FGB, CNTN1, BPTF, TLK1, SLC38A9, NCOA2, ACYP2, RBM6, FMNL2, LITAF, DDX10, PDE7B, GBE1, CACNA1D, NIPBL, ACER3, HDAC8, SND1, MIPEP, CNOT10, SMAD3, TFPI, SMC4, TMEM192,
DLG5, SYNJ2, TET3, LRBA, EHBP1, SNAP25, TRIOBP, DPP8, GPBP1L1, SERPINE1, SPIRE1, THOC2, MFHAS1, FNDC3B, COL4A5, MRC2, HNRNPC, STAU1, PCMTD1, PDE4D, AAGAB, FAT1, WWC1, TBC1D8, TBC1D32,
ARHGAP26, NSD3, SLC35D2, MAGI2, GGA2, MAP3K11, SYTL2, KDM2A, SSH2, GLIS3, DCAF7, MORF4L1, RBPMS, TSC2, VPS54, RSRC1, RNF103-CHMP3, RAB10, SAMD8, ATF7IP, PARP4, SLC2A3, RPS6KB1, RAD51B, THADA,
MYO10, CD109, DOCK5, STRN, PSMB7, CMTM4, RARB, CHD1, PIKFYVE, SQSTM1, TMEM131, DIP2B, VCP, UBE3C, FBXL20, ABHD17C, CD9, CLIP2, SIK3, NRDE2, USP9X, MGA, ESYT2, EMP1, GNA12,
LARGE1, COPA, PCSK6, TSPAN14, SH3KBP1, PPP3CB, MBNL1, TGFBR3, SMG6, DCAF6, NEDD9, APBB2, SLC6A4, NFE2L2, SLC20A2, SLC38A1, VPS53, PPP3CC, AOPEP, FHIT, ABCC3, IGF1R, NDUFS1, ARFGEF2, ANKS1A,
KIF13A, ASPH, LMAN1, ATP2B1, THEM4, TRAF3, PRKCSH, MPRIP, BRD4, TBK1, PER2, EPS8, RASAL2, NUMB, NFIA, RERE, PHLPP1, TTC28, WNT7B, WWTR1, CDKL5, TCF7L2, ABR, TMBIM6, EBF1,
PSME4, HECTD4, NBEAL1, TCERG1, CDR2, SVEP1, ATP9A, XPO1, FBH1, ATF4, AHI1, PLD3, WDR43, PIK3CB, AP3B1, NCOA3, RSRC2, UPF3B, PDXDC1, FILIP1, URB2, CAPRIN1, KIAA1549, ARL15, DHX57,
MLPH, PDE4B, CLIP4, RPS27A, LUC7L3, RANBP10, BIRC6, LSM14A, BCL2L1, SLC22A23, TXNRD1, ATP9B, SEC11A, RICTOR, ANKRD11, PHGDH, ARHGEF12, ZMYM4, ARHGAP29, HIF1A, FGD4, USP36, GART, GNE, GULP1,
GPRC5A, FBXW7, MTCL1, PIAS1, COP1, NRG1, MRPL13, CEP112, CWC27, FAM107B, RAP1A, APMAP, TPD52L1, PARPBP, RPLP2, ECPAS, SPATA7, PCNX2, GIGYF2, UBE2D3, PHF14, ATP1B3, BAIAP2L1, SMC5, AQR
